Gene list: TUT1
Species: Homo sapiens
Database: Harmonizome dataset CM4AI KOLF21J CRISPRi Gene Perturbation Atlas
Description: terminal uridylyl transferase 1, U6 snRNA-specific. This gene encodes a nucleotidyl transferase that functions as both a terminal uridylyltransferase and a nuclear poly(A) polymerase. The encoded enzyme specifically adds and removes nucleotides from the 3' end of small nuclear RNAs and select mRNAs and may function in controlling gene expression and cell proliferation.[provided by RefSeq, Apr 2009] (NCBI Entrez Gene Database, 64852)
Set type: gene perturbation
Association: gene-gene perturbation associations by differential expression of gene A following perturbation of gene B
Measurement: gene expression by RNA-seq

Increased expression (163):
FGF8, TMEM174, ADTRP, TNFSF15, RIMBP2, HYAL4, OR2B6, EPPIN, TSGA13, CRB1, FGL2, BTC, SCN2B, ZNF208, CCNB1IP1, ASB15, PAX8, UCN2, RSPO3, EVPL, KCNU1, ACY3, RPEL1, CYP27B1, FAM216B,
MMP21, LRRC61, LGI1, F2, DLX4, TNFRSF9, F7, FAM221B, SLC23A3, DNAJC5B, ZACN, UGT2B7, PAPOLA, FOXN4, ACER1, ADGRG3, GIPC3, ANGPTL8, MYORG, GGTA1, CABCOCO1, H2BW1, H4C14, CTXND1, CFAP97D2,
CIMAP1B, WNT9B, ZAR1L, PLEK2, ABCC9, SLC22A16, FPR1, ZNF436, RAB44, ARL5C, C1orf87, TUBA3D, IRF8, CATSPER1, CXCL14, IL5, RTF1, GSC, FGFBP2, LOC124906892, TPH1, IL1B, KCNK3, CDRT15L2, KLK7,
TBPL2, AGR2, NUTM2F, NUTM2D, CDC20B, COL9A2, GLT6D1, CYP2C19, RERGL, CH25H, DYDC1, SNCB, TEKT2, TSPAN8, SH2D4B, SLC11A1, TMEM204, GOLGA6B, CAMK2B, TAS2R50, ANKRD61, ADORA3, CERKL, CST4, WFDC10A,
FCRL1, SLC25A31, ROS1, DNAH8, RP1, RAB7B, NMBR, OR14A2, GPR150, GPR149, SERPINB7, TRIML1, DKK2, GJC2, ANGPTL5, TAS2R43, PPP1R3C, PENK, TRPM1, LHX9, BCL2L15, FEV, IL10RA, PSMA8, RTN4RL1,
CACFD1, LSM5, PIK3R3, KRT86, LARS1, RNF123, AVP, UQCRQ, KRTCAP3, CRELD2, TXNDC17, RBPMS, PAG1, EMC1, RALBP1, ZNF813, ARMCX5, RPLP0, ABCF1, SPIDR, MXRA7, RPLP1, FAM161A, MSANTD7, GCN1,
MARCHF1, ERI2, SRD5A3, MAP2K1, DEPDC4, CEP70, BLOC1S5, MMP17, SCYL2, MARVELD2, NAGA, TIPE1, IL10RB

Decreased expression (86):
- TMEM160 (transmembrane protein 160)
- HTRA3 (HtrA serine peptidase 3)
- DLG2 (discs large MAGUK scaffold protein 2)
- MBD5 (methyl-CpG binding domain protein 5)
- CDK5RAP3 (CDK5 regulatory subunit associated protein 3)
- SPAG16 (sperm associated antigen 16)
- ZNF322 (zinc finger protein 322)
- DNAH5 (dynein axonemal heavy chain 5)
- TP73 (tumor protein p73)
- FAM111A (FAM111 trypsin like peptidase A)
- TRIM65 (tripartite motif containing 65)
- C2orf92 (chromosome 2 open reading frame 92)
- GBA1 (glucosylceramidase beta 1)
- POU2AF3 (POU class 2 homeobox associating factor 3)
- SCN3B (sodium voltage-gated channel beta subunit 3)
- DPEP1 (dipeptidase 1)
- GLB1L (galactosidase beta 1 like)
- DMAP1 (DNA methyltransferase 1 associated protein 1)
- NHEJ1 (non-homologous end joining factor 1)
- MYH11 (myosin heavy chain 11)
- ID1 (inhibitor of DNA binding 1)
- UTP20 (UTP20 small subunit processome component)
- LRIG1 (leucine rich repeats and immunoglobulin like domains 1)
- SNX21 (sorting nexin family member 21)
- METTL24 (methyltransferase like 24)
- LINC02560 (long independently transcribed non-coding RNA 2560)
- ARSD (arylsulfatase D)
- LRRC56 (leucine rich repeat containing 56)
- TTLL13 (tubulin tyrosine ligase like 13)
- ALOX15 (arachidonate 15-lipoxygenase)
- WNT3A (Wnt family member 3A)
- DNASE1L2 (deoxyribonuclease 1 like 2)
- IGFLR1 (IGF like family receptor 1)
- NANOS2 (nanos C2HC-type zinc finger 2)
- PCMTD2 (protein-L-isoaspartate (D-aspartate) O-methyltransferase domain containing 2)
- H3C1 (H3 clustered histone 1)
- DYNAP (dynactin associated protein)
- C6orf118 (chromosome 6 open reading frame 118)
- CFAP45 (cilia and flagella associated protein 45)
- PDE1B (phosphodiesterase 1B)
- IRF4 (interferon regulatory factor 4)
- CACNA1F (calcium voltage-gated channel subunit alpha1 F)
- SULT1A3 (sulfotransferase family 1A member 3)
- SPINK9 (serine peptidase inhibitor Kazal type 9)
- ANGPTL3 (angiopoietin like 3)
- FRMPD1 (FERM and PDZ domain containing 1)
- KCNH4 (potassium voltage-gated channel subfamily H member 4)
- SNTN (sentan, cilia apical structure protein)
- SDS (serine dehydratase)
- DRD4 (dopamine receptor D4)
- STMND1 (stathmin domain containing 1)
- IP6K3 (inositol hexakisphosphate kinase 3)
- CLIC5 (CLIC family member 5)
- SCNN1D (sodium channel epithelial 1 subunit delta)
- CD27 (CD27 molecule)
- HIGD1C (HIG1 hypoxia inducible domain family member 1C)
- TNMD (tenomodulin)
- GFY (golgi associated olfactory signaling regulator)
- ASMT (acetylserotonin O-methyltransferase)
- CXorf58 (chromosome X open reading frame 58)
- ZNF396 (zinc finger protein 396)
- SV2C (synaptic vesicle glycoprotein 2C)
- ATG4A (autophagy related 4A cysteine peptidase)
- LMNB1 (lamin B1)
- ZNF713 (zinc finger protein 713)
- CGRRF1 (cell growth regulator with ring finger domain 1)
- BRICD5 (BRICHOS domain containing 5)
- APOA1 (apolipoprotein A1)
- C3orf38 (chromosome 3 open reading frame 38)
- APBA3 (amyloid beta precursor protein binding family A member 3)
- PAPSS1 (3'-phosphoadenosine 5'-phosphosulfate synthase 1)
- PLEKHG1 (pleckstrin homology and RhoGEF domain containing G1)
- COLEC12 (collectin subfamily member 12)
- OR52A1 (olfactory receptor family 52 subfamily A member 1)
- KRABD2 (KRAB domain containing 2)
- POMT2 (protein O-mannosyltransferase 2)
- GREB1L (GREB1 like retinoic acid receptor coactivator)
- PCYOX1 (prenylcysteine oxidase 1)
- TMCO6 (transmembrane and coiled-coil domains 6)
- ZNF587 (zinc finger protein 587)
- APC (APC regulator of Wnt signaling pathway)
- LINC02762 (long independently transcribed non-coding RNA 2762)
- RAB27B (RAB27B, member RAS oncogene family)
- PLPPR5 (phospholipid phosphatase related 5)
- EVA1C (eva-1 homolog C)
- SCAMP4 (secretory carrier membrane protein 4)
